MRPL28
Homo sapiens, Harmonizome dataset CM4AI KOLF21J CRISPRi Gene Perturbation Atlas

mitochondrial ribosomal protein L28. Mammalian mitochondrial ribosomal proteins are encoded by nuclear genes and help in protein synthesis within the mitochondrion. Mitochondrial ribosomes (mitoribosomes) consist of a small 28S subunit and a large 39S subunit. They have an estimated 75% protein to rRNA composition compared to prokaryotic ribosomes, where this ratio is reversed. Another difference between mammalian mitoribosomes and prokaryotic ribosomes is that the latter contain a 5S rRNA. Among different species, the proteins comprising the mitoribosome differ greatly in sequence, and sometimes in biochemical properties, which prevents easy recognition by sequence homology. This gene encodes a 39S subunit protein, a part of which was originally isolated by its ability to recognize tyrosinase in an HLA-A24-restricted fashion. [provided by RefSeq, Jul 2008] (NCBI Entrez Gene Database, 10573)

Set type: gene perturbation
Association: gene-gene perturbation associations by differential expression of gene A following perturbation of gene B
Measurement: gene expression by RNA-seq

Increased expression (268):
FABP9, RUNDC3B, IQCC, DRICH1, OR10A6, DUSP15, GJA10, PROB1, GJB2, CORT, KCNJ8, SYCP3, LYVE1, PGBDF, PKP1, BTLA, PDE6A, FGF21, FGF20, UCN, CHRND, GPR55, IZUMO3, OR4F17, PTX3,
CD200R1L, ZFP57, GLUD2, SLC16A6, CSMD3, CD300A, KCNE1, KCNE2, OR6A2, TTLL2, CRIP2, DPPA3, LGR6, MUC20, LBX2, KRT79, MDH1B, RASSF9, RGPD3, SLCO1B1, TMEM217, GFAP, FAM156A, SULT1A2, TUBB8,
MT1HL1, MUSK, BSX, DRP2, PTGER2, TDRD6, RDH12, NLRP10, MYO16, MEP1B, STRIT1, SLC7A10, SPATS1, ELFN1, ST6GALNAC1, OPRM1, FKBP6, CAPN3, ADPRHL1, RCVRN, SRGN, MUSTN1, ASB9, NIBAN3, TTLL13,
EPOP, APP-DT, IRF2-DT, PABIR3, CLTRN, STPG4, DNAI3, CPLANE2, CABCOCO1, CRACDL, CFAP119, TBXT, PLAAT4, BDKRB2, MYEOV, F5, CATSPER3, SP140, ACTA1, CCR6, CHRD, TEX101, PCDHB16, MTNR1B, IL15RA,
ACOT1, FPR2, HBA2, C10orf67, OR2A12, HAP1, ARL14EPL, MLANA, PNPLA1, FAM217A, RBM44, GLIPR1L2, ZFP3, CDSN, ARHGEF33, ZAN, MC1R, RNF113B, USH1G, GALR2, OR14K1, NUTM1, LRRIQ3, RNASE10, BPIFB1,
F2RL2, SLC47A2, ARG1, CLEC4D, IL36R, TRIM50, C2CD4A, ADGRA2, CERS3, CSPG5, GPR50, CHRFAM7A, CASS4, SSUH2, ARHGAP20, GAGE10, DNAJB13, SOWAHD, IGFBP7, ERICH6, MUC16, SYNPO, SDS, PLCD4, TMPPE,
MOG, NYX, ROS1, NOTCH4, CNR2, CXorf58, LRRC24, RAD9B, SVOPL, SIGLEC16, ISL2, GRIN3B, ALAS2, RNF128, DCDC2B, MLIP, ZNF843, SVOP, SLC17A8, ZC3H12D, ANKRD53, ART4, CPLX1, FGF16, CLCA1,
TRPM1, RNASEL, IRX4, GHRH, IL23R, SMCO1, EPN3, CD22, HTR4, CD80, ZBED6, CYP17A1, PARP15, DNAH1, FGF18, KCNK16, DNAH8, ZNF823, ABCA10, AGBL4, CFAP54, OPN1SW, PSORS1C2, LANCL3, GALNT5,
PGM2, F13A1, NEUROD1, PPP1R36, HOXB1, GFRA3, PCF11, FSCN3, CITED1, AIFM2, C19orf25, NEK8, ZDHHC6, ABCA12, AASDH, ARMC10, LARGE2, GRIN2A, NRIP2, NRG2, PGAM2, CEBPG, RFC1, PKP2, RPL4,
SIAH2, ACSS1, FBP1, SYNC, RXYLT1, TUBB6, CCR10, LMNTD2, CRIP3, VPS37A, PRR7, PDZRN4, CNR1, SMIM41, EIF3A, ZNF202, COL6A3, FANCG, ATP10D, IFFO2, AOX1, IAPP, RASAL1, SPDYE16, TBXAS1,
RPL31, ASH2L, DUSP14, GOT2, ALPL, ATP2C1, NDRG4, SLC2A11, PREX2, PDHA1, CECR2, DOHH, PLOD3, JAM3, SLC6A8, POR, TRIB1, TMUB2

Decreased expression (108):
HACD4 NUDT17 C7orf78 CLK3 ABHD15 HID1 TTYH2 ABO GP6 C19orf73 FAM3D SLC12A1 MYL3 PTPRN TMEM191C LTBP2 LRFN2 RDH16 CCDC13 DNAH6 CYP7B1 MAPK8IP2 KLRB1 FAM13C WDR91
MYO15A UBXN11 FRS3 LHX8 H2BC8 FAM151A CATSPERQ PCSK1 ADRA2C CFP TEKT3 HSD17B2 HSD17B3 GLIS1 OGDHL CD1D APOBEC2 C10orf143 RASD2 MINAR1 PTP4A2 ELOVL1 DCUN1D3 YIPF3 PLXND1
SREK1 VEGFA ESPN SLC4A5 U2AF1 TMEM182 TMEM269 PLP2 GOLT1A PCNX3 PTPRR DGKA ARPIN ANKRD45 FAM171A2 MGA USP6 ZNF548 JUN CPEB2 IGSF5 ZNF2 MPZL3 KCND2 CCDC47
GRIA4 ASIC1 TRMT61A HAPLN4 GPD1L DHX37 HDAC6 TRIQK SPTSSA SPRY3 LAPTM4A TRIP12 NPAS3 ICA1 MREG KIAA0513 PLTP ARHGEF5 TET1 VPS29 NMNAT1 DPY30 PFDN1 FBXL18 EFHD1
HILPDA DIP2B ZNF286A CA3 ZNG1B CLPP SLC44A2 YTHDF1
